# FOXA3

Organism: Homo sapiens
Source: ChEA3 benchmark signatures
Content: genes that change after knockdown of a transcription factor in a lymphoblastoid line

Genes (600):
SF1, CZIB, DPY19L1, FASTKD3, ASXL1, PAIP2, MAN1A2, PANX1, EVL, NSG2, KRTAP10-11, RAB8A, OAS2, LOC257396, CAMK1, DYRK3, GFOD1, ABCG1, DHRS1, CBS, FAM174B, ARRDC1-AS1, WBP1L, ADSS2, TMEM245,
HDGF, CCSER2, RGS14, PRMT2, MGST1, GHDC, PTGER4, POLR3F, ATG5, GLRX5, EMC9, TNFSF4, GMIP, RASA3, CBR4, STAU2, TM9SF2, AURKAIP1, PITX1, CD37, YAF2, ZNF786, BCOR, IP6K1, MOCS1,
RBL1, SLC5A10, TMEM143, ACTR1B, VPS51, ZBED5, USP46, ACADVL, HNRNPR, SLCO1B1, CCDC171, WDR13, ZNF777, G6PD, SNORD89, TAPBP, SLFN13, ERMP1, MMAA, RNASEL, ZCCHC24, MCM8, INSM1, SH2D3C, SPTSSB,
BASP1, CHMP1A, DNAJC14, RIC8B, CA12, BCL2L2, ZFP1, MAP7D3, POMT1, NAA16, FLII, XPNPEP1, PDGFA, SGPP2, IPO13, SUPV3L1, IL32, NCEH1, DAP, ZNF598, RRAS, ATXN7L3B, LOC93622, PAQR4, P3H4,
DHRS11, CCDC134, LRRC74BNL, GPAM, FUZ, LHFPL6, NMB, PDCL, PIK3R6, MVK, MDH2, TMEM117, GNS, USP15, SLC25A43, EDEM1, WFDC2, KIAA1191, SCYL3, DNM2, UBE2E2, GORAB, DSN1, HERPUD1, ZNF688,
KNL1, WNT11, ARHGEF40, SLC10A7, HAGH, RHOT2, TLK2, TMEM38A, MSANTD2, NSD3, VPS9D1, PCGF2, GEMIN2, CLIP4, PURA, CARD9, USP3, FOS, HELLS, ATOSA, PFN2, CHAMP1, RBM43, EIF2B2, HLA-DOA,
ZNF17, CASP4, DNAJC10, RIN1, SPACA9, CCDC86, PDCD2L, KLK1, LAT2, SH3PXD2A, SRSF11, NDUFB8, VPS35, FDFT1, IK, UBE4A, NELFE, TSHZ1, CHPT1, SELENOM, PRDM1, ITGA4, COX7C, ZNF407-AS1, TNFRSF13B,
B2M, SLC16A5, IFI27, TSPYL6, LMNB2, TMEM248, PELI1, CNPPD1, BCAP29, FRS3, MRPS5, BAIAP2L1, RNF168, GNB2, TCP10L, NICOL1, B4GALT4, FAM120C, PEX11A, SNHG1, STRADB, S100A11, ZNF804A, ANGEL2, MARF1,
BLK, SLC38A1, MIR599, CCNI2, CCDC28B, C12orf75, DLST, CLK1, RILPL2, MGAT2, NCF2, PLGRKT, IFI27L1, RTKN, SPRTN, EMC8, CXXC4, STRN4, LINC02900, PNPLA2, CUL9, ZFYVE26, TTC27, RMI1, CDK17,
ZNF585A, RNF214, SPDYE7P, RERE, MSL3, SLC39A8, TLR4, RAB38, SLC26A6, CENPK, NUP98, COL9A2, DDRGK1, DRC7, ABHD6, UTP20, PGS1, CSK, RPL19, TCTN3, PDSS1, HLA-F-AS1, TCHP, OSTM1, TMEM145,
CACFD1, ZW10, TPTE2, FAM20B, LOC100506548, C1orf35, UBA6-DT, SLC7A7, RPA3, COPB2, KIAA1143, PKN1, TGM2, SGSM3, TMOD3, ATP5F1B, SDHB, LYLDT1, DOCK8, MRPL37, APAF1, JMJD8, SRGN, SIPA1L3, GSTZ1,
DNMT1, XRN2, CPXM1, UBIAD1, RNASE6, TRIM33, MRPL58, STK33, GAB2, KCTD21, N4BP2L2, SCFD2, DNAJB4, SNORD17, WWOX, MIR1267, SNAP47, ELMOD3, SV2A, ACTMAP, PPP2R1A, SMAD7, WDR91, KRT18, DGCR6,
SOCS2, SMIM7, UNC119B, GMFB, NPLOC4, CCNE2, SLC75A1, FEM1A, VAT1, PARM1, CD151, ARHGAP45, SRCAP, WAPL, TOP2B, IQGAP1, CCDC28A, TATDN3, IL1A, RNF185, METTL27, SLC9A1, PROSER1, PTK2B, ANO9,
BCAS4, HPCAL1, CFAP119, KLHL13, C2CD2, SNRNP27, GADD45B, FAHD2B, SLC25A45, PCNX4, PBX3, ERGIC1, ANKRD19P, EIF3J, KIFAP3, KDM3B, DPCD, UQCR11, PON2, ARFGAP2, CEPT1, EPN1, BMF, SRSF4, HVCN1,
PPP2R5C, TRIM35, MED4, CHEK1, TIPIN, CCNYL1, CD27-AS1, GSTA4, PRXL2C, XPC, ANGPTL6, ERCC4, HNRNPUL2, COXFA4L3, ATP2B4, DNAJC27, LARP4, EBF1, CD9, TLR6, ARL2, CDK10, MPC1, ZBTB32, GRAP,
DUSP28, CENPT, XXYLT1, NDUFA1, KLF2, APMAP, SLC10A3, SOX9, MTMR2, CRKL, DDX18, S100A4, ZNF189, CEP164, H2AX, PFKL, COX6B1, ITGAM, TCF4, GPR137B, CYP1B1, SNAP29, ZBP1, RBM17, DVL2,
FGF18, SETBP1, CCDC174, GRPEL1, ZGRF1, UBE3C, VPS4B, REV3L, G3BP2, TMEM185B, EML4, HAUS8, PRNP, LTA, NRP1, CYB5R3, MRPL38, EPSTI1, NOL6, ZNF32, BAIAP2, INSIG1, RUNX3, CPTP, MAP7D2,
PRMT2IP, ENTPD1, DRAM2, FUCA1, HYCC2, NIM1K, ARL1, OIP5, XRN1, POGLUT3, TMOD1, PSMB6, GUCY1B1, SPHK2, MAGED1, EFHC1, TCEA2, VAV1, KLHL18, RDH11, TRIM28, ATG12, SQLE, EPS15L1, TRABD2A,
VPREB3, MED13L, CELF2, MORF4L2, P4HA2, ZNF644, CD74, MRRF, ARL5A, CEP152, CALHM6, BTN2A2, EHD4, TEX264, CCR6, FERMT2, POLE2, SLAMF7, FBXO28, MAU2, SH3RF1, ADM5, S100A6, SCARB2, FOXA3,
FKBP5, SNRPD1, CYTH2, RAMP2, CDKN2A, C6orf89, ILF2, PSMB2, PDE4A, SERF2, FOXRED2, BORA, NSUN6, MAL, SHLD1, ABI3, STRBP, PFN1, DHPS, IL17RB, NASP, CSTF3, TNFRSF14, TIGD5, TWF2,
ESD, PNRC2, PLD1, MCRIP2, PAPSS2, TMBIM4, MIR9-1HG, DECR2, MLST8, PURB, C4BPB, SLC39A11, ZXDB, STARD8, FAM13B, RAB1A, LOC440934, SLC6A16, HK2, AATF, DNAJC13, ABCD3, ENO2, SAMD5, LOC644936,
PITPNA, BAP1, SYVN1, UBE4B, SERINC1, NLRP3, SDHAF1, GTF2I, RPGR, IMP4, CAVIN1, SLC44A1, HCFC1, ETS1, CBLL1, CD226, STX2, PLA2G4C, DHX15, TOX4, RPS6KB1, TSLIG1, RPP25L, RPS19BP1, ZNF518A,
KDM4B, DNAJC17, SH2D2A, ST3GAL1, EPM2AIP1, LARP4B, HERC6, MIR155HG, GBP2, FEZ1, RAB3IP, HPRT1, ZNF689, MMS19, TFG, YME1L1, ARID1A, NCF4, ANKZF1, PCYOX1, HNRNPF, GNG8, WDR53, SRSF7, AAR2,
PDIK1L, CCR2, NUDT2, INKA2, SLC25A19, PAPOLA, WIPF1, TRRAP, NUP107, COL24A1, ITGAE, CASP9, SMC4, IFNGR2, NOA1, TNFRSF19, KXD1, AP1B1, GSTTP2, CHST14, CDKN2AIP, CIRSR, HCN4, IMPA2, DTWD2
